Expression In Striatum Of 5 Mon R6/2 HD Mice GSE26317
Homo sapiens, Enrichr library HDSigDB Human 2021

Study: GSE26317
Set type: gene signatures collected for Huntington's disease research
Resource: https://www.hdinhd.org/

Genes (525):
NKX2-3, FAM184B, HYAL2, ITPKA, MATN1, GNB1, TNFRSF25, PPP1R1A, BAIAP2, SP4, PPP1CA, MAP3K14, CACNG1, MAGEB1, DNAJC2, CHAT, DDX19A, MFGE8, FAM78A, CYP2C23P, METRN, NUP35, CACNG4, GPR45, LANCL2,
ASL, GNB5, TNNT2, CES1, HAP1, PPP1R1B, GLDC, IDO1, KRT9, DUSP16, CACNB2, ZNF691, HEY1, TST, LYNX1-SLURP2, RGS11, SLC67A2, PPP6C, SERPIND1, HOMER1, JPH4, NASP, TGFB1I1, PSMB10, IFNGR2,
NUP93, SEC14L1, CEMIP2, MANEAL, DCX, SLC27A3, HIRA, PLCG2, ZNF644, CLMN, CLSPN, SFMBT2, POLR3K, COX6A2, SYT9, ZNF202, CHL1, LMO2, FGF10, RYR1, HAS1, DRD2, COPG1, GSTM2, ASS1,
EN2, CYP2A6, RPRM, TIMP4, STAT6, EBNA1BP2, SLC66A1, GZF1, VWA5B2, CAP1, KCNIP3, MOBP, PLK5, GP1BB, FGFRL1, IL11RA, RHOBTB2, TMEM114, SFTPC, TRAIP, CYP2A13, CYP46A1, EFHD1, ZNF207, ECHDC2,
ARF5, IFIT3, RAD9A, CACNA2D3, SWAP70, EIF2AK2, ZNF184, SRM, GSTM5, IL13RA1, DEPTOR, GPR22, PHYHIP, TNFRSF11B, MAPKAPK2, PPP3CA, CA13, LIN7B, MAGEB6B, NIF3L1, ACAA1, IGFBP4, EHD4, SGF29, FAF1,
RCAN3, GABRD, P3H3, PCDHB5, TLCD1, PLXNB1, SHF, KDM4B, FA2H, INPP5J, ZNHIT2, STRIP1, IRGM, HEBP1, ANTKMT, AVPI1, DDX19B, COMMD7, HES5, GPR6, PGAM2, KIF1B, SPATA3, GPR146, ACAT2,
ASIC1, CCM2, HAPLN2, IL17RC, SPARCL1, VDR, LRRC75B, NOMO3, CYP2D7, SLC7A10, GTF3C4, ADAM23, BHLHE40, DDX11L8, PPP1R16B, NRN1L, INSYN2B, USP41P, AP1S1, RHNO1, IRF9, CAMKV, ID4, NPAS2, SMYD2,
PDE10A, TAPT1, TMEM200A, RBCK1, RGS12, MYO5A, OTOF, WT1, RYR3, SVIL, AKT2, DIO2, MARCKS, KANK1, ARMC9, PPP2R2A, HRK, CAMK4, TUBD1, SMIM24, WNT7A, GNAO1, CRYBB3, GPR83, FBL,
ZBED6, FAM110B, CDYL, ACY3, MKLN1, ARHGAP33, ITGA10, KIF26B, PPP2R5D, KLF3, KLHL35, NAGK, LRRN3, CDKN2A, PCDHB3, ABLIM2, IGSF21, MAGEB6, LPCAT4, LGI4, ECEL1, NR1D1, NDUFS3, SYNE4, SPATA2L,
C1QTNF12, PHKG1, CD99L2, LYNX1, PAFAH1B3, ST8SIA2, NOMO1, RAB9B, TPST1, NHP2, MS4A8, ARHGEF39, SCN3B, NTSR2, SEPTIN3, CDKN2B, MAP3K12, ID2, PLEKHG4, GSTM1, HBEGF, TSR2, SLC35E3, CUL4A, PDE7B,
ARHGAP10, BAALC, GPRASP2, SHISA2, ATL2, LY6H, NKX6-1, CAMKK2, PNMA3, VWA5A, SLC18A3, PTPRVP, ZFYVE28, DUSP23, ANKRD35, MAPK4, POP4, GRIN2C, ARMCX5-GPRASP2, F8A1, TAX1BP3, ATP1A2, RBP4, NNAT, GSK3B,
USP18, CNKSR2, SLC24A4, ARG2, PRIMA1, NRARP, KCNK13, PSME1, CLDN10, RFX2, DDX11, SYT12, CYP2D6, ST6GALNAC3, HDAC1, NR2F6, BCAN, C3, NRGN, ADAMTS15, ACO2, CAMKK1, CA11, POU3F1, FN3K,
KIF27, PTHLH, DLGAP3, MSRB2, ZBTB18, ANKRD29, GLRA2, BMPER, DDX12P, F8A3, PRDX6, PCDH20, CD4, MTCL1, AGT, RGS14, ABCC8, TACR1, KIAA0586, OAS1, STAT1, CPNE9, DCTN1, GLUL, PIK3R4,
DRD1, PUS3, PRPS1, TRHR, GGA2, PID1, CLDN23, ADAT2, PCSK2, GALNT17, RXRG, ST3GAL4, PRIM2, RAB32, FLYWCH2, TMOD1, FLOT1, TP53I13, SLC27A1, ZNF282, CHI3L1, SORCS2, MAGEB4, FAM76B, NUPR1,
ENTPD2, GPR153, RYR2, PARP9, MAP3K11, WDFY3, ACSS1, COX16, IRF2, PTP4A2, RSPO1, MTF1, BLM, AGFG2, ENAH, INSYN1, APOC3, IRX5, SGO2, AFMID, SLC11A1, PPP1R3F, RORB, RNF144A, ZBTB8A,
IFRD2, N4BP2L1, CD200, PCDH19, NOMO2, PPP4R4, PPARGC1B, MAPK12, TESC, IVNS1ABP, INF2, APPBP2, MT3, SMOC1, PAPLN, KCNIP2, ZFP30, MFSD6, MYO18A, ARID3B, ST8SIA3, ANKS1B, F8A2, CBX8, E2F2,
FADS2, RSAD2, HRH3, JCAD, NAT14, RBFOX2, SAMD9L, MIA3, ABCB4, SH3BGRL3, NECAB2, STARD10, LZTS3, MAGEB2, WTIP, TXNDC9, GPT, PCSK7, CROCC, TSPAN6, MYO3B, DMKN, UPB1, FIGNL1, LRSAM1,
KIF1A, ABCA7, TMPRSS6, ITGA5, HOXD8, MGAT4B, SIPA1L3, GRM4, PDP1, CDC42EP4, CES1P1, RPS6KA4, MTHFSD, CEP128, DLEU7, SPATA21, ZMYND8, RBM11, CCNO, SNTB2, FKBP14, CCDC9, TPO, RFC3, RDX,
GPR85, SAMD14, DNAJC18, TBC1D8, SLC8A3, EPHX1, LANCL1, PLPP3, PMM2, GNG4, MAS1, GZMM, PHACTR1, SCARA3, PLEKHS1, IL33, PDS5B, SH3YL1, SH3RF2, PITPNM2, TRIM26, NREP, USP2, VSIG2, THEM6,
HPGD, KAZALD1, CMTM5, CNR1, TRIB3, KMT5B, SMARCD1, COMMD3-BMI1, SEMA7A, ZMAT4, HOXC6, MAL, AREL1, CYP2A7, ADORA2A, HEXIM1, ABCC12, FST, DTX3L, BMI1, KDM4A, DDIT4L, HCN3, SLC1A2, ATP1B2,
IRGQ, PLEKHO2, INKA2, TRPC7, PHEX, CIC, DNAH1, GBP4, TLNRD1, GPR37L1, MGARP, STMN2, PENK, SBSN, JAK1, FJX1, SLITRK3, NTRK3, RHOJ, ERF, FOXO1, GBP7, GALE, SHANK3, KCNH3
